Markers Of Globus Pallidus, Internal Segment In Globus Pallidus PMID22996553
Homo sapiens, Enrichr library HDSigDB Human 2021

Study: PMID:22996553
Set type: gene signatures collected for Huntington's disease research
Resource: https://www.hdinhd.org/

Genes (19):
RPE65, CHODL, NPR3, NKX2-1, ONECUT1, GPR149, APOC1, PCSK1, TFAP2B, TRAPPC3L, CFAP77, CTXN3, PTGER3, HAPLN1, TTLL10, CARTPT, LHX1, CRTAC1, LUZP2
